# BD-18-MM33_0.01uM

Organism: Homo sapiens
Source: Harmonizome dataset NIBR DRUG-seq U2OS MoA Box Gene Expression Profiles
Set type: drug perturbation
Association: gene-drug perturbation associations by differential expression of gene following drug perturbation
Measurement: gene expression by RNA-seq

Dose=0.01uM, 3-[4-(Biphenyl-4-sulfonylamino)-phenyl]-N-hydroxy-acrylamide, Histone Deacetylase (HDAC) Inhibitors targeting HDAC9, HDAC5, HDAC7, HDAC8, HDAC11, HDAC10 (Novartis, 5353765)

Increased expression (1):
TRMT112

Decreased expression (1):
CHAC1

Link: https://pubchem.ncbi.nlm.nih.gov/compound/5353765
